# EDNRB knockdown 96h HEPG2

Organism: Homo sapiens
Source: Enrichr library L1000 Kinase and GPCR Perturbations
Set type: genes differentially expressed after knockdown, knockout, mutation or overexpression of the named gene
Resource: https://clue.io/

Up-regulated or higher (300):
ABCC10, ABCD3, ACAD8, ACP2, ACTL7B, ALG12, ALPG, ALPI, ANAPC2, ANGEL1, AP4S1, APC2, ARHGEF11, ARPC2, ATF5, ATP1A2, AUP1, AZI2, BAHCC1, BCL2, BCL7C, BCL9, BRAP, BRINP1, BRINP2,
C11orf71, C13ORF41, C1orf21, C1orf216, C1RL, C6orf62, CACTIN, CADM4, CADPS, CANT1, CBFA2T2, CBX6, CCDC57, CCT6B, CD209, CD37, CDK5R2, CDK5RAP3, CEACAM21, CFD, CHD4, CHIA, CHRM3, CHRNE, CLEC16A,
CLSTN2, CNOT8, COASY, COX11, CPLANE2, CRAT, CSNK1D, CSNK1G1, CSTF2T, CUL9, CXXC4, CYP2C18, DCAF16, DDN, DEFB126, DERA, DES, DLL3, DNAI2, DSTNP2, DTNA, DUX4L8, DYM, DYNC1I2, DYSF,
DZIP3, EIF3F, ELAC1, ENOX1, EPB41L5, EPPIN, ERH, ESPN, ETV1, EXOG, FABP2, FAM120A, FAM131A, FAM182B, FBL, FBXO41, FBXO46, FCGR2A, FEM1C, FGD1, FLT3, FOXD2, FOXK2, FOXP3, FSCN1,
GARS1, GART, GATB, GCKR, GNAT3, GPATCH2L, GRTP1, GTF3C1, HDLBP, HIF3A, HLA-DPB1, HOXB3, HPS1, HSF2, HSP90AB1, HUWE1, INA, INSL3, ITPK1, IZUMO4, KCNA6, KCNE2, KCTD17, KDM2A, KDM3B,
KLHL12, KLHL18, KLHL28, KPLCE, KRT3, KSR1, LAMA3, LCMT2, LCT, LENEP, LHX2, LOC100134713, LOC100287483, LOC100506571, LOC729164, LRIG1, LSAMP, LY6G6E, MAGEF1, MAN1B1, MAP1LC3B, MAP2, MAP2K3, MAPK11, MATN4,
MCCC2, MCPH1, MDM2, MEPCE, MKNK2, MKRN3, MLL4, MPST, MRPL16, MRPL4, MRPS12, MST1L, MTR, MUC7, MYF5, MYH15, MYL7, MYLK3, MYRF, NAA35, NAALADL1, NCAPH2, NDST1, NDUFAF5, NDUFS8,
NECTIN2, NFATC1, NINJ1, NISCH, NLGN4X, NMT2, NOTCH2, NR2C2, NUP160, OCLM, OLAH, OPRL1, OR10H1, OR6A2, OSBP, OTOF, P4HB, PABPC3, PCGF2, PCNX2, PDLIM5, PER3, PHAF1, PHLPP1, PHLPP2,
PIGB, PKN2, PLCB1, PLEKHM2, PMVK, POLD1, PPBPP2, PPP2R2B, PRRC2B, PRX, PSMA6, PTBP1, PTPRS, QPCTL, RANBP17, RBM10, RBM26, RCE1, RDH14, REG3A, REPS1, RGS20, RIGI, RLBP1, RPL21,
RPS23, RUVBL1, RUVBL2, SARDH, SCRG1, SH3BP4, SHCBP1L, SIK2, SIX2, SLC12A4, SLC12A6, SLC38A3, SLC66A2, SLC9A3, SMR3A, SNIP1, SNN, SOX30, SP140, SPATA2, SPATA31C2, SPG11, SPIDR, SPTBN5, SPTSSA,
SREK1IP1, STAT5A, STAU1, STK25, STX11, SUZ12P1, SYBU, TAF7L, TBC1D13, THBS4, TM7SF2, TM9SF4, TMA16, TMEM238L, TMEM53, TMSB4Y, TMUB2, TMX2, TNFRSF9, TOX, TPD52L2, TPK1, TRAPPC6A, TRIM48, TRIM66,
TRIM8, TSHZ2, TYK2, UBA2, UBE2M, UCN, URB1, VPS13D, VPS33A, XPNPEP3, ZBED4, ZBTB20, ZC3H14, ZFAND6, ZFPL1, ZKSCAN5, ZNF211, ZNF224, ZNF358, ZNF460, ZNF473, ZNF532, ZNF609, ZNF672, ZNRF4

Down-regulated or lower (300):
ACKR5, ACVR2A, ADAM5, AKT2, ALK, ANK1, ARHGAP11A, ARMC8, ASIC2, ATP10A, ATP6V1F, BACE1, BBC3, BCKDK, BICDL1, BMP10, BRCC3, BRD9, BTN2A1, BUB1, C1orf159, C1orf35, CACNA1B, CAMTA1, CBL,
CD160, CD28, CDHR1, CDKN2A-AS1, CEMIP, CEMIP2, CENPM, CETN1, CFAP74, CHAT, CHRD, CHRNG, CLDN17, CLTC, COLEC10, COX7A1, COX8A, CPNE6, CREB3, CRNN, CRYGB, CRYM, CSN2, CST8, CYLC1,
CYP2B6, CYP2C19, CYP7B1, DAO, DBH, DCHS2, DEPDC1, DLGAP2, DNAJC3, DPP4, EAF2, EIF5, ELAVL3, ELP1, ENG, EPHA3, EPHA5, EPN1, ERO1A, FAAH, FAM234B, FAM66D, FER1L4, FGF16, FGF23,
FGF6, FOXN3-AS2, FPR2, GABRA6, GALNT14, GCM1, GDPD3, GFRA4, GJB3, GLP1R, GLP2R, GLRA2, GLRX, GNE, GNG10, GPR45, GPR52, GRM1, GSN-AS1, GYS2, H2BC13, H3C3, H3C6, H4C1, H4C4,
HAO1, HAP1, HERC3, HLA-DOB, HOXD13, HS3ST3B1, HTR5A, HTR6, HUS1, ICAM4, IGHG1, IL33R, IL36R, INHBA, INPP1, IQSEC3, ITGB5, KCNA2, KCNA3, KCNA5, KCNJ6, KCNK15, KCNK7, KCNN1, KCTD9,
KEL, KIF18A, KIFC1, KIR2DL5A, KIR2DS1, KLC2, KRT23, KRT37, LALBA, LATS1, LAX1, LEFTY2, LEPROT, LIMS2, LIN7B, LINC00474, LINC02249, LIPT1, LMTK2, LMX1B, LOC100129648, LOC282997, LOC79015, LTBP2, LUC7L,
LUZP1, LUZP2, LXN, MAP2K4, MAP7, MAPK1IP1L, MAS1, MAT2A, MBD3, MELTF, METTL9, MIOS, MOSPD1, MPL, MPV17, MTO1, MUC16, MXD3, MYH14, MYL11, NECTIN1, NEIL3, NEUROG3, NIF3L1, NOX1,
NR0B1, NR2C1, OR10C1, OR1A1, OR5I1, OR7E47P, OSGEPL1, P2RX1, PAX7, PDIA6, PGBD5, PHLDB1, PIK3C2A, PIK3CB, PIK3R5, PIMREG, PIN1P1, PISD, PKD1L1-AS1, PKP3, PLAC4, PLCB4, PLEKHA5, PLIN2, POLD3,
POLR1D, POLR1E, POLR2E, PRAMEF10, PRDM5, PREPL, PREX2, PRPH2, PRY, PSG1, PSMD2, PTEN, PTGIR, PTPN1, PXDN, QSER1, RAB26, RAB27A, RABEP1, RACGAP1, RBM34, REX1BD, RFC5, RINT1, RNASEH2B,
RNF128, RPAIN, RPL18, RPS14, RPS29, RRM1, RRP8, RRP9, RTCA, RWDD3, S100A13, SC5D, SCAF11, SCAND2P, SCN1B, SDC1, SECISBP2L, SEPTIN4, SH3BGRL3, SHC3, SKP2, SLC16A4, SLC18A1, SLC19A1, SLC1A6,
SLC22A2, SLC22A6, SLC34A1, SLC35A3, SLC5A7, SLC6A2, SLIT3, SNTA1, SPSB3, SQSTM1, SRSF7, STAG3L4, STARD8, STK38, STMN4, TEAD4, TEX28, TIAL1, TM2D1, TMC7, TMEM40, TNK2, TRAPPC9, TRD, TRIB1,
TRIM3, TRIM52, TRPM3, TRPV5, TSR2, TTC9, UBE2A, VAMP7, VPS35L, WDR13, WDR74, WRAP53, WSCD2, YIF1B, ZBED5, ZNF174, ZNF263, ZNF273, ZNF287, ZNF37BP, ZNF385D, ZNF507, ZNF536, ZNF586, ZNF764
